Organism: Homo sapiens
Source: CM4AI KOLF21J CRISPRi Gene Perturbation Atlas, Harmonizome

Up-regulated genes (223):
ABCC3, ACO1, ACR, ACSM1, ADAT3, ADGRD1, ADRA1B, AKR1D1, AMIGO1, ANKRD1, ANTXRL, APBA3, APOBEC3H, AQP1, ARX, ASPH, ASRGL1, ATP1A4, ATP5MGL, BAHCC1, BAIAP3, BHLHE40, BUB1B-PAK6, C10orf105, C1QTNF8,
C6orf58, CACNA2D4, CACNG1, CAPS, CASS4, CDIN1, CDK14, CEP89, CFAP61, CFAP97D2, CIMIP2A, CLCNKA, CLEC18B, CLEC6A, COLEC10, CORO6, CPAP, CPXM1, CSTA, CXorf65, CYP2E1, CYP4A22, CYTIP, DAXX, DDX53,
DIRAS3, DRC1, DUOX2, DUSP29, DYNLL2, ECE1, EGLN2, EIF3K, ELAVL4, ENPP6, EPB42, EPC1, ERFL, FAABTP, FAM209B, FAM76A, FAM90A20, FGF23, FGR, FLRT3, FOXD4L1, FSHR, FXYD3, GAD1, GARIN4,
GBP4, GDF9, GGT6, GJB2, GLUD2, GPAT2, GPN3, GPR61, GPR83, GPR85, GYS1, HACL1, HCRT, HELB, HHIPL1, HNF1A, HPGDS, HS3ST3A1, HTR3B, IL33, IL6ST, IRX1, IRX5, ISL2, IZUMO4,
KCNA7, KCNC3, KCNH3, KHDC3L, KIAA1755, KIRREL2, KISS1, LAIR1, LAMP3, LEMD3, LGALS2, LGI1, LHX6, LMNTD1, LOC122526780, LONRF3, LTB4R2, LY6S, LY96, MAB21L3, MEIG1, METTL24, MINAR2, MPP7, MRM2,
MS4A12, MSX1, MUSK, MYH7B, NAA15, NARF, NAT2, NPIPA5, NT5C1B, OAZ3, OC90, OPN5, OR1A1, OSGIN1, P2RX7, P2RY2, PABPC1L2A, PABPC5, PCDHGA2, PDE1B, PEAK3, PFKFB1, PIGH, PLA2G4E, PLCL1,
PLPP4, PLPPR4, PMP22, PNLDC1, POU3F3, PRB4, PROX2, PSKH2, PTPRH, QNG1, QRFP, RAB29, RAD9B, RAG1, RERGL, RIPK4, RORC, RTL5, RXRG, SAMD5, SCG2, SCGN, SEPTIN12, SFXN3, SLC25A33,
SLC2A2, SLC31A2, SLC39A8, SLC51B, SLC5A7, SLC6A13, SLFN14, SMIM17, SNX5, SOAT2, SON, SOST, SOX14, SP5, SPEGNB, SPINK14, SQOR, SSTR1, ST6GALNAC2, SYT17, TAL2, TAS2R41, TBX1, TBX3, TEX101,
TEX46, TEX53, TGM1, TMEM151A, TMEM204, TMEM255A, TPPP2, TRPV5, TSC22D3, TTBK1, TTBK2, TTR, UGT2B15, UNC13C, UNC5B, VIPR2, VN1R2, VSTM1, VTCN1, ZC3H11C, ZFP57, ZNF813, ZNF835

Silenced gene: HSPBAP1
